Organism: Homo sapiens
Source: Enrichr library L1000 Kinase and GPCR Perturbations
Set type: genes differentially expressed after knockdown, knockout, mutation or overexpression of the named gene
Resource: https://clue.io/

Up-regulated or higher (300):
ACTG1, ACTL6B, ADRA1A, ADRA1D, ADRB1, ADTRP, AKAP5, ALG3, AMBP, ATOH1, ATP2B3, ATXN3L, B3GALT5, BAIAP2L2, BDKRB1, BMAL1, BPY2, C2CD3, CARD14, CBFA2T2, CCDC88C, CD14, CDADC1, CDH9, CDK13,
CDKN2D, CDON, CELF3, CERNA1, CFAP68, CHRM5, CHRNA4, CLDN6, CLSTN3, CNKSR2, CRHR1, CSN1S1, CTAGE11P, CTNS, CYP2R1, DCAF13, DCAF8, DCC, DDX28, DEDD, DENND5B, DHX34, DOT1L, DRD2, DUSP21,
DVL3, DYRK1A, DYRK3, EEA1, EFHC2, EFNA2, EML3, EPHA5, ETV2, F2RL2, FBXO21, FCGR1A, FETUB, FEZF2, FFAR3, FN3K, FOXB1, FOXN1, FRMPD4, GALNT8, GAPDH, GCNT4, GEMIN8, GIPR, GLI2,
GLRA1, GNAT1, GOLGA6A, GON4L, GP9, GPR68, GPR85, GRID2, GRIN1, GTF2H1, GUCY2F, H2AC16, H2BC13, H2BC17, H4C4, H4C7, HCG4B, HCN4, HNF4A, HNF4G, HRH3, HSD17B14, HSD17B3, HSPBAP1, HTR6,
IFNA2, IFNA5, IL10, IL22RA1, ING4, INPP5K, IQSEC3, JHY, JPH3, KATNB1, KCNA1, KCNA6, KCNAB3, KCNC4, KCNH1, KCNK2, KCNK7, KCNV2, KIAA0408, KIR2DL1, KIR2DL3, KISS1, KLHL11, KLK13, KNL1,
KPLCE, KRT35, KRTAP1-3, KRTAP5-9, L3MBTL1, LALBA, LOC100093698, LOC100127886, LOC100130354, LOC100505870, LOC155060, LOC257152, LOC92249, LRRN2, LY9, LYPLA2P1, MAGEC3, MAML3, MAP2K5, MAP2K7, MAPRE3, MAU2, MAX, MCHR1, MCPH1,
MLLT1, MLNR, MOGAT2, MPIG6B, MTERF4, MTFR1, MTMR10, MTRF1, MUSK, MYO16, MYO7B, N4BP2L2-IT2, NCBP2, NDST3, NDUFAF5, NEU2, NEUROG2, NFIX, NOX3, NPR2, NPVF, NR5A1, OPRD1, OR10H2, OR10J1,
OR11A1, OR1A2, OR2F2, OR7A17, P2RX2, PABPC1, PARL, PART1, PCDHGA11, PCSK6, PDIA2, PDZD7, PHF14, PHF8, PIK3C2G, PITPNM3, PLA2R1, PLEKHH3, POU6F1, POU6F2, PPARA, PPBPP2, PPIA, PPIP5K1, PRKAG1,
PRKN, PRMT8, PTGDR, PURG, PVT1, PYY, RAB9BP1, RAI1, RAVER2, RBM12B-AS1, RBM26, RCVRN, REXO4, RGP1, RNF17, RORB, RPL12, RPL13A, RPL18, RPS28, RPS6KA6, RRAGB, S100G, S1PR5, SARDH,
SCAI, SCN8A, SDHAF1, SEC14L3, SEMA7A, SENP3, SHH, SHOX, SLC25A17, SLC25A6, SLC35A2, SLC35F5, SLC4A5, SLC4A8, SLC66A3, SLC9A3, SMG7-AS1, SNAPC4, SNX13, SOX14, SP3P, SP4, SPATA6L, SPG21, SPPL2B,
SPR, SSUH2, STK16, TAS2R3, TBC1D2B, TBX1, TESPA1, TEX13A, THAP9, THNSL2, THPO, TIAL1, TMEM242, TMEM59L, TP73, TPP1, TPT1, TRA2B, TRIB3, TRIM3, TRMT2A, TRMT44, TRPC4AP, TRPC5, TTC38,
UCN, UPF1, USP2, USP27X, VPS16, VPS41, VPS53, VWA7, WNT2B, XYLB, ZFP69B, ZNF132, ZNF142, ZNF214, ZNF224, ZNF225, ZNF343, ZNF440, ZNF460, ZNF549, ZNF771, ZNF780B, ZSWIM1, ZSWIM8, ZXDB

Down-regulated or lower (300):
GJD2, PRKACG, EXOSC8, BPNT1, GEMIN7, MADCAM1, TEX13B, MS4A5, BCAN, OR51E2, USP49, SNTB2, TUB, GPALPP1, MXD3, AP3B1, RPS6, TACSTD2, OR1F1, LINC00588, NPY6RP, ARR3, NAGA, CLEC1A, SIGLEC6,
CLASP1, GDNF, TCL6, C1QL1, DLEC1, HAP1, NPHP1, P2RY6, CEACAM4, NCBP1, VENTXP1, EFR3B, ZNF141, TP53TG5, GPR45, RPL24, WDR7, KIR3DX1, IL5RA, BTBD7, TBX6, LUZP2, PRM2, RPS20, KANK3,
ZNF484, PRPS1L1, SCIN, MTOR, OR2F1, OR10H1, PGK2, TBL1Y, GRIK4, TELO2, TROAP, KDM8, TSSK2, LENEP, PCDH11X, RPS3A, CHRNA2, CLCN1, FAM224A, MSH3, RPS16, IKZF4, NPHP4, CCKAR, BIN3-IT1,
CYLC2, CHRNB3, DICER1, IFNA10, UBQLN3, NLRP3, CNGB3, TSPY1, RO60, ENOPH1, CYP2A7P1, TNP2, SHCBP1L, CCIN, SAP30BP, GARNL3, ONECUT1, MYCBP, CYLC1, SETD3, QTMAN, DUSP22, ST14, IL18BP, CETN1,
LOC51145, KCNJ5, ALDOAP2, SH3GL3, ARHGAP28, AKIRIN2-AS1, NKX6-1, RAD54L, MFAP3, LOC647070, BTG4, CCDC85C, ELP3, CCDC144A, SYCP1, PLA2G2E, PTTG2, GLP1R, GPATCH4, HCG9, SPATA31F2P, PKNOX1, FOXP3, L2HGDH, ACSBG2,
KCNH6, RAB3IL1, OR2H2, PRO2012, TTTY2, PCDH11Y, ZNRF4, TLE6, TRMO, CFAP46, CROCC, TMEM212, SCNN1G, GJA8, C10orf95, FLT4, LRRC37BP1, SPACA1, HDAC6, HUNK, FSCN3, C3orf36, ADAM20, NF1, ADAM5,
SPAM1, CCDC198, BMP8B, ADAMTS9, EFCAB14, ZFR2, LPAL2, TFDP3, KLF8, H1-6, TAS2R4, USH2A, IBA57, ACTN3, CHRNE, AIRE, UBB, DNAJA4, ERP44, NPHS1, KIF25, RUNX2, HOXD9, MCF2, MBOAT7,
MTNR1A, KMT2D, NUBP1, DYNC1I2, SMARCE1, RGSL1, GPR107, F2RL3, SYNPO2L, PRY, SREK1IP1, ACRV1, TFAP4, KLHL29, LCOR, MIER2, SLC8A1, OR1A1, TACC3, HMX1, RBMY2FP, LPP, PHAF1, LOC100507164, SLC14A2,
CST8, ANKS1B, LDB3, RFPL3, AMELX, OR7C1, PFKFB4, FLRT1, TUBB7P, CTNNA3, PAX4, PCDHB1, IGHG1, CCDC57, HCRTR2, LINC00474, H3-4, PPP1R2C, RFX3, PLAC4, DNAH3, NUP214, ODAD2, IGSF9B, RARB,
CLEC4E, G6PC2, GPC5, RXFP3, PTBP3, FAM66D, FAM114A2, ZNF324B, RHO, SIGLEC7, GBX2, PPEF2, LOC145678, SNRK, DKFZP434A062, NDST4, TUBA8, ADCY10, ENOX2, QKI, ZNF442, MAN1A2, FANCC, RPS7, SLC25A30,
LOC100287483, IFNA6, STAG3L4, FCN2, CACNA1G, CEP41, CACNA1S, DLGAP2, ATP5PD, ZNF639, ACTL7B, PTGDR2, SCTR, GAS8-AS1, UBE4A, POLE, FAM153A, SPN, ARHGAP10, PAX2, HNF1B, NECTIN1, KRT76, NDUFS4, TPGS2,
DMC1, SPTB, AAK1, CDKL2, XIST, LOC284244, LOC100130331, MAGEB4, TEX11, ASF1B, TDRD3, PCDHA2, LOC100506571, TRBV10-2, COL4A3, CFAP70, ADAM3A, TEX28, PPP1R12A, SCAND2P, GSN-AS1, IFNA4, PSMC1, ARHGEF15, PTPRJ

Gene set: TEK knockdown 96h PC3
